BRD-K71437774
Homo sapiens, Harmonizome dataset LINCS L1000 CMAP Chemical Perturbation Consensus Signatures

Set type: small molecule perturbation
Association: gene-small molecule associations by differential expression of gene following small molecule perturbation
Measurement: gene expression by L1000 assay

Increased expression (236):
BDH1, PTPN1, SPTLC2, TYMS, ICAM3, RRP8, ASCL1, ETS2, ETV1, TNFAIP1, C14orf93, SEC24C, TSHZ2, DCBLD2, CSNK1G1, NCBP2, POLR1F, CTAGE9, ASH1L, EIF2B2, DUSP6, NAPG, RPL35A, PPA1, PIK3CA,
DNAJC24, GABPB1, MBIP, SEC14L1, EFCAB14, CASK, SP140, EMC2, C2, COLEC11, SAA3P, EXOC2, HNRNPA0, LUC7L2, BHLHE40, RSF1, GAB2, OR1D2, ZNF672, LIMS3, UXT, AIM2, NOAZFP, PDS5A, PDPR,
AKAP11, LMNB1, HPSE2, ZNF274, MCC, NMD3, PTPN2, FANCA, MGLL, COG4, GNAI3, NR0B2, PROSER1, HMGCL, FADD, TSPAN3, ZBTB14, CH25H, EZH2, BCKDHA, SPRY1, POGK, ITGB8, RGS3, ASCC3,
FCHO1, CD226, HOXB6, F11, PAPPA, MAP3K4, METTL13, ANGPTL8, SERPINA10, ERBB3, RNF39, MMP26, ABT1, ACTB, NAB1, CLEC2B, SUMO1, SCP2, ALDH6A1, KIAA0040, CRP, STK17B, SCCPDH, NDUFV2, LILRB5,
FGG, UBXN7, PJA2, TM2D1, BICD1, EMD, CP, RNF32, MEX3C, SCAF8, PPA2, ANKHD1, NSD3, SLC25A24, AQP5, MCL1, MED1, UFSP2, SOX4, FOLR2, GLI3, SFTPC, MECOM, SFTPD, TNNT1,
PCDHGB6, FOXA2, TUBGCP4, CDV3, ESRRA, PPP2R5A, SLFN12, RPL5, IL36G, GNL2, DSG3, FAM107A, FCN3, IL10, TINF2, NKX2-1, RAB2A, PRSS21, BAX, LYVE1, CLEC4M, HADHB, ZNF141, APOA1, FANCE,
AGGF1, EMSY, ATP5PB, AHCYL1, DIS3, FOSB, EIF2B5, UTP25, YIF1A, TLR2, PSMA2, CR1, PHKB, CNOT6, CRYZ, SMCP, GABBR2, SLC67A1, FGL1, LTA, C8B, SNTB1, GFM1, MED6, RPL10A,
MYC, CCNH, PLA2G2D, LAMTOR3, RPL7, SNRPB2, SLC29A2, PFDN2, CLK2, SEM1, SMG1, NAA11, FMR1, EIF3M, NDUFB5, ABCA6, LAPTM4B, RFX3, AVL9, APPBP2, CHEK1, SFTPB, HOXB3, WDR3, CCL18,
HYAL1, FGF23, HTR2A, SEH1L, RNF146, FEZF2, NTS, FETUB, ZNF318, CCKAR, DLG1, C2CD2L, WDR77, HPS5, MED28, PDHB, CBL, ANO1, EYA3, RPS16, PCDHA2, LIF, MEST, EIF4A2, PTPN14,
CDC50A, IGFBP2, MFN1, KDM5B, CLNS1A, GNG5, UBFD1, ITPKC, SERPINA6, SPIN1, MYCBP

Decreased expression (215):
CROT, ADM, REG1A, TSPAN9, PLBD1, PPP1R3C, PLAAT2, FOXF2, TMEM158, FGFR3, SCAMP4, GLOD4, CDH22, COL8A2, STEAP1, TULP3, PRKRIP1, VWA5A, SNTA1, TMED3, POLE, RAB11FIP5, PDE4A, CWH43, NECAB2,
COL9A2, CD8A, SPECC1L, LTF, SULT4A1, SPOP, SRPK2, C1QTNF3, DYNC2H1, MCAT, PDGFD, LMAN2L, GCAT, CCL5, TRIM46, MEIS2, ALPG, WRAP53, PLA2G10, RUNDC3B, TESK2, CTRB2, SRRD, APBA2, MCM5,
GPRASP1, CELA3A, REG1B, ZNF177, KCNE1, REG3A, CAPN9, NINL, RAB36, SMPD2, TTC12, CDCP1, FNBP1L, SIDT1, BLM, ALPK3, P4HA1, MX1, PLN, MIPEP, SLC22A4, CTRC, REEP2, GPRASP3, LRRC49,
CENPM, LY6G5C, EPHX2, BCL11B, THOP1, MAPK1, PLOD1, PACSIN2, ZNF506, FAM120C, NACAD, FSTL1, CA4, H2AC8, SLC6A8, GAK, CNP, PTGES3, CAPRIN2, MAN1B1, TMEM45A, ZBED1, MATCAP2, CD9, GLA,
GPR4, DNAJC11, PADI2, TAPBPL, MAP2K3, KIAA0930, CYB561D2, PARP12, TSNAXIP1, ARHGEF9, AZGP1P1, EPS8L1, TP53TG1, H1-0, ESRRG, GALR3, FAM90A1, NDUFA9, GCG, GSTA3, PITPNC1, SMG7, MB, THAP10, BCR,
DZIP1, LYZ, MAGEB2, TUBGCP2, TSGA10, UGT2A3, SRSF3, CD160, FBXL14, ZFX, BBLN, ZNF423, MS4A12, NAA80, PBLD, HLA-F, SUSD5, TBX10, PIERCE1, FAM117A, H2AJ, TXN2, CTNNBL1, SPOCK1, UGGT1,
PDE10A, CC2D2B, ENOX1, PPY, CEACAM7, SNRPD3, LZTR1, HIP1R, ISG15, ACADSB, SLC19A1, IFFO1, PNPLA4, C2CD2, HBS1L, CPA2, COL11A1, IL11RA, TYRP1, CNNM1, SLC16A3, GRM2, CNNM4, CDADC1, SLC16A10,
KLK1, SYTL2, ZNF37BP, UFD1, MEGF6, TPM1, CHST8, FAAH, HDHD3, PGAP2, ABHD8, TBX21, RYR3, PMFBP1, PIGQ, COPZ1, CACNG1, IL2RG, DNTT, SLC37A4, EGOT, CROCCP2, LMF2, PGK1, DGCR5,
CSRP2, HPS4, PRR5, CNOT9, FAM234B, CLDN8, GUCA2B, GLB1L2, AKAP7, CSNK1G2, CERK, GDPD3, PAN2, RAD52, GLUD1
